# BRD-K50234570_-666_MCF7_6.0_h_10.0_um

Organism: Homo sapiens
Source: Harmonizome dataset LINCS L1000 CMAP Signatures of Differentially Expressed Genes for Small Molecules
Set type: small molecule perturbation
Association: gene-small molecule associations by differential expression of gene following small molecule perturbation
Measurement: gene expression by L1000 assay

Increased expression (95):
- 1060P11.3
- ABHD4 (abhydrolase domain containing 4, N-acyl phospholipase B)
- ADM (adrenomedullin)
- ALDH1A1 (aldehyde dehydrogenase 1 family member A1)
- ASNS (asparagine synthetase (glutamine-hydrolyzing))
- ATF3 (activating transcription factor 3)
- ATF4 (activating transcription factor 4)
- BTG3 (BTG anti-proliferation factor 3)
- CD163 (CD163 molecule)
- CEMIP (cell migration inducing hyaluronidase 1)
- CENPU (centromere protein U)
- CHAC1 (ChaC glutathione specific gamma-glutamylcyclotransferase 1)
- CHORDC1 (cysteine and histidine rich domain containing 1)
- CHST1 (carbohydrate sulfotransferase 1)
- CLIC4 (CLIC family member 4)
- COL11A1 (collagen type XI alpha 1 chain)
- CTH (cystathionine gamma-lyase)
- CYB5R1 (cytochrome b5 reductase 1)
- DDIT3 (DNA damage inducible transcript 3)
- DDIT4 (DNA damage inducible transcript 4)
- DENND1B (DENN domain containing 1B)
- DIPK1A (divergent protein kinase domain 1A)
- DNAJB1 (DnaJ heat shock protein family (Hsp40) member B1)
- DUSP5 (dual specificity phosphatase 5)
- ECM1 (extracellular matrix protein 1)
- ELANE (elastase, neutrophil expressed)
- ETV5 (ETS variant transcription factor 5)
- FN1 (fibronectin 1)
- FOSL1 (FOS like 1, AP-1 transcription factor subunit)
- GABRE (gamma-aminobutyric acid type A receptor subunit epsilon)
- GADD45A (growth arrest and DNA damage inducible alpha)
- GARS1 (glycyl-tRNA synthetase 1)
- GCLM (glutamate-cysteine ligase modifier subunit)
- GEM (GTP binding protein overexpressed in skeletal muscle)
- GULP1 (GULP PTB domain containing engulfment adaptor 1)
- HERPUD1 (homocysteine inducible ER protein with ubiquitin like domain 1)
- HMOX1 (heme oxygenase 1)
- HSP90AB1 (heat shock protein 90 alpha family class B member 1)
- HSPA1A (heat shock protein family A (Hsp70) member 1A)
- HSPA6 (heat shock protein family A (Hsp70) member 6)
- HSPA8 (heat shock protein family A (Hsp70) member 8)
- HSPH1 (heat shock protein family H (Hsp110) member 1)
- IER5 (immediate early response 5)
- IFRD1 (interferon related developmental regulator 1)
- IL1R2 (interleukin 1 receptor type 2)
- INSIG1 (insulin induced gene 1)
- IPO13 (importin 13)
- JUN (Jun proto-oncogene, AP-1 transcription factor subunit)
- KCNJ2 (potassium inwardly rectifying channel subfamily J member 2)
- KCTD5 (potassium channel tetramerization domain containing 5)
- LEF1 (lymphoid enhancer binding factor 1)
- MAFF (MAF bZIP transcription factor F)
- MKNK1 (MAPK interacting serine/threonine kinase 1)
- MME (membrane metalloendopeptidase)
- MPO (myeloperoxidase)
- MSLN (mesothelin)
- MT1F (metallothionein 1F)
- MT1G (metallothionein 1G)
- MT1M (metallothionein 1M)
- NFIL3 (nuclear factor, interleukin 3 regulated)
- NIBAN1 (niban apoptosis regulator 1)
- NIT1 (nitrilase 1)
- NUPR1 (nuclear protein 1, transcriptional regulator)
- OSER1 (oxidative stress responsive serine rich 1)
- PCK2 (phosphoenolpyruvate carboxykinase 2, mitochondrial)
- PCSK1 (proprotein convertase subtilisin/kexin type 1)
- PELI1 (pellino E3 ubiquitin protein ligase 1)
- PELO (pelota mRNA surveillance and ribosome rescue factor)
- PLIN2 (perilipin 2)
- PMAIP1 (phorbol-12-myristate-13-acetate-induced protein 1)
- PPP1R15A (protein phosphatase 1 regulatory subunit 15A)
- PSAT1 (phosphoserine aminotransferase 1)
- RAMP1 (receptor activity modifying protein 1)
- RGCC (regulator of cell cycle)
- RND3 (Rho family GTPase 3)
- SAP30 (Sin3A associated protein 30)
- SERPINH1 (serpin family H member 1)
- SHC1 (SHC adaptor protein 1)
- SHMT2 (serine hydroxymethyltransferase 2)
- SLC1A4 (solute carrier family 1 member 4)
- SLC3A2 (solute carrier family 3 member 2)
- SLC7A11 (solute carrier family 7 member 11)
- SLC7A7 (solute carrier family 7 member 7)
- SLCO3A1 (solute carrier organic anion transporter family member 3A1)
- SNHG32 (small nucleolar RNA host gene 32)
- SRC (SRC proto-oncogene, non-receptor tyrosine kinase)
- TES (testin LIM domain protein)
- TGFBI (transforming growth factor beta induced)
- TRIB3 (tribbles pseudokinase 3)
- TRIM2 (tripartite motif containing 2)
- TSC22D3 (TSC22 domain family member 3)
- TSPYL5 (TSPY like 5)
- TUBA4A (tubulin alpha 4a)
- VEGFA (vascular endothelial growth factor A)
- ZFP36 (ZFP36 zinc finger CCCH-type)

Decreased expression (98):
- NDUFA3 (NADH:ubiquinone oxidoreductase subunit A3)
- CTSG (cathepsin G)
- NFIB (nuclear factor I B)
- SELL (selectin L)
- ABAT (4-aminobutyrate aminotransferase)
- MARCKSL1 (MARCKS like 1)
- SMAD3 (SMAD family member 3)
- VIM (vimentin)
- AGR2 (anterior gradient 2, protein disulphide isomerase family member)
- MPPED2 (metallophosphoesterase domain containing 2)
- DAPK1 (death associated protein kinase 1)
- GPX3 (glutathione peroxidase 3)
- SCGB2A2 (secretoglobin family 2A member 2)
- SERPINA3 (serpin family A member 3)
- LSM7 (LSM7 homolog, U6 small nuclear RNA and mRNA degradation associated)
- SCAMP1 (secretory carrier membrane protein 1)
- FABP5 (fatty acid binding protein 5)
- YWHAB (tyrosine 3-monooxygenase/tryptophan 5-monooxygenase activation protein beta)
- EFEMP1 (EGF-like fibulin extracellular matrix protein 1)
- CPS1 (carbamoyl-phosphate synthase 1)
- BTBD3 (BTB domain containing 3)
- BAMBI (BMP and activin membrane bound inhibitor)
- TCIM (transcriptional and immune response regulator)
- CA12 (carbonic anhydrase 12)
- DHRS11 (dehydrogenase/reductase 11)
- TPSAB1 (tryptase alpha/beta 1)
- IGSF3 (immunoglobulin superfamily member 3)
- GRWD1 (glutamate rich WD repeat containing 1)
- NR2F1 (nuclear receptor subfamily 2 group F member 1)
- TCFL5 (transcription factor like 5)
- CD47 (CD47 molecule)
- VCAN (versican)
- TFAP2A (transcription factor AP-2 alpha)
- HMG20B (high mobility group 20B)
- EFNB2 (ephrin B2)
- DCLK1 (doublecortin like kinase 1)
- FZD7 (frizzled class receptor 7)
- ARL6IP5 (ARF like GTPase 6 interacting protein 5)
- TFF1 (trefoil factor 1)
- SACS (sacsin molecular chaperone)
- TRIM44 (TRIM family member 44)
- IFI44L (interferon induced protein 44 like)
- NNMT (nicotinamide N-methyltransferase)
- SERPINB3 (serpin family B member 3)
- UBL3 (ubiquitin like 3)
- P2RX5 (purinergic receptor P2X 5)
- PRKCD (protein kinase C delta)
- CD24 (CD24 molecule)
- MAGEA3 (MAGE family member A3)
- TPSB2 (tryptase beta 2)
- IGHM (immunoglobulin heavy constant mu)
- ATF5 (activating transcription factor 5)
- UBE2G2 (ubiquitin conjugating enzyme E2 G2)
- APLP2 (amyloid beta precursor like protein 2)
- ATP9A (ATPase phospholipid transporting 9A)
- SLC39A6 (solute carrier family 39 member 6)
- FABP4 (fatty acid binding protein 4)
- TNIP1 (TNFAIP3 interacting protein 1)
- IGKC (immunoglobulin kappa constant)
- CD36 (CD36 molecule (CD36 blood group))
- LAMP5 (lysosome associated membrane protein 5)
- RHOBTB3 (Rho related BTB domain containing 3)
- KRT16 (keratin 16)
- TFF3 (trefoil factor 3)
- HES1 (hes family bHLH transcription factor 1)
- BMP2 (bone morphogenetic protein 2)
- NMB (neuromedin B)
- SLC4A4 (solute carrier family 4 member 4)
- CST3 (cystatin C)
- DEPTOR (DEP domain containing MTOR interacting protein)
- TACSTD2 (tumor associated calcium signal transducer 2)
- SERPINB9 (serpin family B member 9)
- GSTM3 (glutathione S-transferase mu 3)
- KLK11 (kallikrein related peptidase 11)
- ACKR3 (atypical chemokine receptor 3)
- HEY1 (hes related family bHLH transcription factor with YRPW motif 1)
- GOLGA8H (golgin A8 family member H)
- HOXA5 (homeobox A5)
- TYRP1 (tyrosinase related protein 1)
- AMD1 (adenosylmethionine decarboxylase 1)
- KRT7 (keratin 7)
- RALGDS (ral guanine nucleotide dissociation stimulator)
- FLNB (filamin B)
- GNPTAB (N-acetylglucosamine-1-phosphate transferase subunits alpha and beta)
- NFKBIA (NFKB inhibitor alpha)
- IER3 (immediate early response 3)
- POSTN (periostin)
- B3GNT1
- EMP3 (epithelial membrane protein 3 (MAM blood group))
- ID3 (inhibitor of DNA binding 3)
- GATA3 (GATA binding protein 3)
- MREG (melanoregulin)
- KRT17 (keratin 17)
- CYBA (cytochrome b-245 alpha chain)
- GOLM1 (golgi membrane protein 1)
- PROM1 (prominin 1)
- RBP1 (retinol binding protein 1)
- SOX4 (SRY-box transcription factor 4)
